# Crizotinib (hydrochloride)_Panc 03.27

Organism: Homo sapiens
Source: Harmonizome dataset Tahoe Therapeutics Tahoe 100M Perturbation Atlas
Set type: drug perturbation
Association: gene-drug perturbation associations by differential expression of gene following drug perturbation
Measurement: gene expression by RNA-seq

Crizotinib (hydrochloride) perturbation in Panc 03.27 cell line (Tahoe Therapeutics)

Increased expression (100):
LAMB3, KRT18, PABPC1, CANX, MACF1, PTMA, HNRNPA1, TMSB4X, HSP90AB1, MYH9, EMP1, KRT17, MYO6, APLP2, CALR, KRT19, PPP1R15A, HSPA5, HSP90B1, EZR, DSPP, G0S2, SMAD3, NPM1, KDM3A,
LDHA, DSCAM, RPS3, ABTB2, TACSTD2, OGA, YWHAZ, LMO7, MYO5B, FLNA, PLAUR, TNIP1, PLEC, LAMC2, HLA-E, PGK1, SPTBN1, GPRC5A, RIOK3, AFDN, FMNL2, CTNND1, TMF1, VEGFA, ITGA2,
SQSTM1, SPTAN1, ACTN4, FAM107B, ERO1A, HNRNPH1, ERRFI1, AKAP12, ANXA11, ARRDC3, UBC, FNDC3B, TPT1, BACE2, APP, BHLHE40, RAB11FIP1, NAV2, ELF3, VIM, RPS4X, HLA-A, RPL19, CALM2, HNRNPU,
FLNB, HMGB2, ARGLU1, EIF1, CNBP, RAD21, NDRG1, RPL7, XPO1, OS9, INHBA, DYNC1H1, GOLGA4, SF3B2, NACA, EIF4G1, NCEH1, UBE2H, FOXO3, ITPRID2, RPL13A, CD9, PLAU, PLOD2, HNRNPA2B1

Decreased expression (100):
GAPDH, POTEF, MUC4, EGR1, HMGA1, LAMA4, MUC16, PARP14, FUT8, ACTG1, OSMR, PLSCR1, RPL35A, RASAL2, RAD51B, FOSL1, ZBTB20, LY6E, VMP1, DPYD, PPDPF, TAPBP, MX2, LAMA5, DLG1,
ITGBL1, TMEM123, DDX60L, PLEKHA5, HMGB1, IFI44L, METTL15, VPS13B, FHIT, ZC3HAV1, TAS2R14, NFIB, ANKRD10, IFI27, SMYD3, N4BP2L2, ZCCHC7, ATF7IP, CAV1, RPS15, EFNA5, DIAPH3, EPSTI1, PRRG1, MBD5,
F3, PARD3, EHBP1, RPL28, CDKAL1, FAM3C, ATN1, DDX60, LRP1B, NF1, FCHSD2, IFI44, U2SURP, SMC4, MBNL1, DCBLD2, TNIK, PFN1, NABP1, RPS21, ANK3, ASPH, SGMS2, FNDC3A, IFI16,
SCLT1, MECOM, RSAD2, ECT2, TMSB10, SLC38A2, SPIDR, RIGI, RSRC1, MAML2, TXNRD1, TBC1D5, ISG15, IFIT3, BRIP1, PHF14, RABGAP1L, PTEN, IMMP2L, PHLDA1, SIPA1L1, UBE2E2, LGALS3BP, EXOC4, DLC1
